Organism: Homo sapiens
Source: Harmonizome dataset LINCS L1000 CMAP Signatures of Differentially Expressed Genes for Small Molecules
Set type: small molecule perturbation
Association: gene-small molecule associations by differential expression of gene following small molecule perturbation
Measurement: gene expression by L1000 assay

Increased expression (58):
- FOXO3 (forkhead box O3)
- ANKMY2 (ankyrin repeat and MYND domain containing 2)
- S100A9 (S100 calcium binding protein A9)
- FKBP5 (FKBP prolyl isomerase 5)
- EDEM1 (ER degradation enhancing alpha-mannosidase like protein 1)
- LRRC17 (leucine rich repeat containing 17)
- EGFR (epidermal growth factor receptor)
- S100A12 (S100 calcium binding protein A12)
- GPER1 (G protein-coupled estrogen receptor 1)
- HERPUD1 (homocysteine inducible ER protein with ubiquitin like domain 1)
- S100P (S100 calcium binding protein P)
- SERPINA5 (serpin family A member 5)
- ATP6V1G1 (ATPase H+ transporting V1 subunit G1)
- ASRGL1 (asparaginase and isoaspartyl peptidase 1)
- SCGB1D2 (secretoglobin family 1D member 2)
- DNAJB9 (DnaJ heat shock protein family (Hsp40) member B9)
- ZBTB18 (zinc finger and BTB domain containing 18)
- NET1 (neuroepithelial cell transforming 1)
- TIPARP (TCDD inducible poly(ADP-ribose) polymerase)
- OLFML2A (olfactomedin like 2A)
- NSDHL (NAD(P) dependent 3-beta-hydroxysteroid dehydrogenase NSDHL)
- 1060P11.3
- NAT1 (N-acetyltransferase 1)
- PBX1 (PBX homeobox 1)
- CAPN2 (calpain 2)
- MSX1 (msh homeobox 1)
- SPDEF (SAM pointed domain containing ETS transcription factor)
- HLA-DQA1 (major histocompatibility complex, class II, DQ alpha 1)
- GDPD5 (glycerophosphodiester phosphodiesterase domain containing 5)
- ANXA2 (annexin A2)
- MIR22HG (MIR22 host gene)
- SCGB2A2 (secretoglobin family 2A member 2)
- GREB1 (growth regulating estrogen receptor binding 1)
- FBXO21 (F-box protein 21)
- NFKBIA (NFKB inhibitor alpha)
- PDZK1 (PDZ domain containing 1)
- ATP1B1 (ATPase Na+/K+ transporting subunit beta 1)
- TFF1 (trefoil factor 1)
- SRGN (serglycin)
- ANPEP (alanyl aminopeptidase, membrane)
- S100A8 (S100 calcium binding protein A8)
- KRT19 (keratin 19)
- PCDH7 (protocadherin 7)
- GLRX (glutaredoxin)
- PROM1 (prominin 1)
- FZD5 (frizzled class receptor 5)
- FGFR3 (fibroblast growth factor receptor 3)
- COBL (cordon-bleu WH2 repeat protein)
- SAP30 (Sin3A associated protein 30)
- IGF1R (insulin like growth factor 1 receptor)
- AKAP17A (A-kinase anchoring protein 17A)
- EZR (ezrin)
- GULP1 (GULP PTB domain containing engulfment adaptor 1)
- ALDH2 (aldehyde dehydrogenase 2 family member)
- RHOBTB3 (Rho related BTB domain containing 3)
- INPP1 (inositol polyphosphate-1-phosphatase)
- GABRP (gamma-aminobutyric acid type A receptor subunit pi)
- ALDH1A1 (aldehyde dehydrogenase 1 family member A1)

Decreased expression (40):
CHST1 CALCA F12 A2M GRWD1 BCL11A TYRP1 TUBB2B SRSF7 ATP10B NCAM1 LGALS3BP FBL TMEM97 TM4SF1 TRIB1 NHP2 IGFBP3 NOP16 IL1RAP CCND1 MYC PRSS21 TSPAN8 RPS4Y1
HOXD1 NOL3 CEMIP ST7 CXCL14 TENT5A ADRB2 NFIB ABCC3 ADGRE5 MTHFD2 GPI SNX10 DIAPH2 CCDC85B

Gene set: BRD-A38878059_BL-077_VCAP_6.0_h_10.0_um
